Set: BRD-A83081521_-666_MCF7_6.0_h_10.0_um
Species: Homo sapiens
Database: Harmonizome dataset LINCS L1000 CMAP Signatures of Differentially Expressed Genes for Small Molecules
Set type: small molecule perturbation
Association: gene-small molecule associations by differential expression of gene following small molecule perturbation
Measurement: gene expression by L1000 assay

Increased expression (6):
MLF1, 1060P11.3, RAPGEF2, TWIST1, ACTN1, CXCL8

Decreased expression (4):
AKR1B10, OLFM1, SERPINF1, ENC1
